Set: LJP007 HT29 24H-XMD-885-10
Species: Homo sapiens
Database: Enrichr library LINCS L1000 Chem Pert
Set type: genes differentially expressed after treatment with a drug or compound
Resource: https://clue.io/

Up-regulated or higher (131):
LCN2, COX7A1, OLFM4, RABAC1, SELENOP, STXBP1, GRN, UCP2, PRKAR1A, CASP7, TNFSF10, CAP1, LAGE3, ANKRD10, SH3BGRL, IDS, CDKN1C, CLIC4, FAM50A, SWAP70, MGST3, YPEL5, CRIP1, TUBA1A, INSIG1,
ORAI3, WFDC2, OAS1, SPTSSA, ASMTL, ETNK1, SNAP23, H1-2, PHYH, IER5, WASHC4, MTSS1, CD55, RETREG1, LGALS1, NR3C2, CEMIP2, SECISBP2L, PNKP, DDAH2, SQSTM1, CTSB, ARL8B, H2BC21, RPS4Y1,
AOC1, ALDH3A2, H2BC5, HSPA1A, H2AC25, HEXIM1, BASP1, CCDC92, SLC24A3, GLRX, JAG1, CHI3L1, CLDN3, TPST2, SAT1, MMP12, MVP, LGMN, CCNG2, CPNE3, WIPI1, KDM5D, CCPG1, ACBD3, AAMDC,
BTG1, ALDH2, IQGAP1, PAPSS2, JUND, CTSL, TFF3, TPP1, DDX3Y, CDKN1A, TAX1BP1, TFAP2C, KLHL24, SULT1A1, P4HA2, H2AC6, CPM, ALDOC, SCAND1, GSN, SPP1, SDC2, ARMCX3, CHMP5, SLC26A2,
FOXO4, DAB2, NPC2, MAGED1, ORMDL2, RRAGC, FKBP1B, WDTC1, VAT1, DUSP10, CSTB, TCTA, CTSA, MXRA7, H3C10, BNIP3L, ABCG1, TCEAL9, GNB5, CAPG, GPATCH8, RNASE1, CYFIP2, SLC2A3, NEU1,
CYP1B1, ATF3, PALLD, ARMCX1, PHF20, EIF1AY

Down-regulated or lower (165):
SORD, SLC5A6, FST, APOA2, IARS1, ANXA1, CDCA4, WDR74, EXOSC5, SORL1, PAH, PTGIS, SLC7A5, SRPRB, SRM, GATM, CDC6, ADISSP, CAD, NIBAN1, STEAP1, DKC1, CHEK1, PXMP2, RIOX2,
SYNCRIP, HSPD1, POLR1G, MAP3K5, RPIA, EIF5, CRYZ, RRS1, CCDC86, AUTS2, DKK1, MTHFD1, C1R, EREG, PYCR1, SLC27A2, GINS2, SCEL, MRPL15, ARHGDIA, RPP40, GNL3, CALB1, ABCE1, NOP16,
TRAP1, IFRD2, IGL, NOLC1, ANK3, SRSF6, GYPC, METTL1, PDLIM1, NUP88, RRM2, TRIP13, ALDH5A1, MYC, PRIM1, RFC4, FEN1, SUV39H1, SLC43A1, PPAT, GRPEL1, MSH6, GZMK, YWHAE, MYRF,
TSPAN8, NUP62, AIMP2, PUM3, JADE2, PRKCH, DTL, TCP1, BOP1, SLC39A8, HSPE1, NME1, PFAS, AGPAT5, AQP3, CHEK2, ODC1, HMGCS2, DPH2, PAICS, SORBS2, GTF3A, HMBS, GEMIN4, FABP5,
GRWD1, EIF1AX, PRDX4, MCM2, MCM5, RHOBTB3, IGF1, RDX, MCM7, PNO1, FOSL1, PUS7, STEAP3, UMPS, C3, F12, IPO5, AHSG, SLC1A3, ANP32A, TAGLN2, MRTO4, ATAD2, CCNA2, FABP7,
MCM4, SET, MPO, WDR12, ENO1, SLC35F2, ID1, TFR2, POLE2, MYBPC1, SRSF7, RCN1, CPE, EPCAM, FXN, SLC16A1, PRMT1, NDUFAF4, ALCAM, PON2, PPIF, NAT10, SLC19A1, C1QBP, WDR43,
EXOSC2, PON3, TSR1, GUCY1A1, MCM6, CXCL5, HSPA8, MRPL3, TMEM109, RFC3, AK4, MAL, EIF5A, FAM13A, BYSL
